MCF7 S-RUXOLITINIB 10NM 24H
Homo sapiens, Enrichr library Sciplex Drug Perturbation Signatures 2025

Set type: genes differentially expressed after treatment with a drug or compound
Resource: https://jaspar.elixir.no/

Up-regulated or higher (500):
NCOA7, CHD1, LRP1B, BLM, GANAB, RNF19A, SPRED2, ARID2, ZNF609, SLC3A2, ADCY9, ZXDC, MARVELD3, BAZ2A, MIDEAS, MLPH, COG4, CANX, CYRIB, PSMD1, RPLP1, ZBTB35, TUBD1, RAD9A, RPL18,
DENND4C, CTSD, HACD2, PSMD12, STIL, SH2D3A, PKN2, TET2, FAM91A1, GFRA1, RACK1, OSGIN2, SLC25A1, DYNLRB1, STC1, RGS6, SLC25A25, VKORC1L1, KMT2A, INVS, NONO, ITPR2, DHX15, VIRMA, SLC12A2,
ATP6V0E1, PAWR, PSMD4, PIP5K1A, ZNF516, ATP9A, PPIG, NOL10, FRMD5, CUEDC1, XBP1, TOP6BL, SH3D19, ATXN7, ARHGAP24, SUPT3H, GAA, TMEM127, ATIC, NOCT, KLHL42, ADGRG1, PDE6D, APTX, COX7C,
ELOF1, SESTD1, PPM1E, TRIO, STRN3, RALGPS1, DDX56, SBNO1, TMEM192, NHSL1, TANC2, SENP6, SGSM2, KDM3A, PKD1, VRK1, NCEH1, RABGAP1, RPS19, NPLOC4, TMEM150C, B4GALT1, POLE2, SSH2, DNAJC13,
KLHL36, PRELID1, RBFOX2, SH3BP5, MOGS, TMEM59, WAC, GPRC5A, WWTR1, CAPN8, NDUFB10, H2AZ2, FOS, SIPA1L3, CLIC4, CDC45, MORF4L1, KRT18, TPM4, DDX46, SYCP2, VSIG10, CNNM3, ZNF142, PSPC1,
PCBP3, BASP1, RERE, MINK1, SULF2, CA12, BCAS4, CELSR1, LAPTM4B, EPN1, WDFY3, PSMD8, DNMBP, ARRDC1, LGALS3, SLC25A5, DEK, AFDN, CXXC5, RLF, TOM1L1, VAV3, UBE2E2, WDR73, BRCC3,
PPIB, ITGB5, USP32, PSMD14, PDLIM1, NR1D2, MAP3K14, MDM2, MTREX, GEMIN5, PANK3, PBRM1, RPS3, ATP13A1, RPL15, MAST3, MYO5C, CALR, PLOD3, INTS6, TFF3, SLC38A2, PPM1L, H2AC6, NRCAM,
LAGE3, NSMCE2, FNDC3A, INTS13, GDE1, TPX2, AARS1, ATOSA, SLC6A14, CD63, TOM1L2, SCUBE2, TCF12, ENO1, MYBL1, TSPAN12, POLM, TCFL5, NUP43, TM9SF3, RAD54L2, LACTB2, ACTN1, ARMC9, TRAPPC9,
BCKDHB, SHTN1, WDR62, TSC22D2, SPATS2, COX6C, ZZEF1, DMXL1, SLC2A1, ILKAP, CELSR2, DAPK3, PYGB, PDCD4, QPCTL, SPICE1, YIPF4, PRC1, PLXDC2, CSDE1, BRIP1, NCOR1, ST6GALNAC2, ATP6V0A1, CLSTN1,
ERGIC3, CSNK1A1, USP37, FAM13B, CCDC47, SPAST, NBPF1, GPHRA, METTL8, CALCR, TBC1D9, STRN, H2BC8, ACTR3, PRKDC, ARSD, SLC2A10, CNOT6, TSPAN13, PJA2, EVL, CARM1, EMB, CDK13, RHPN2,
SPOP, STAT2, GATA3, LRPAP1, N4BP2, RPL9, HECW2, CYP20A1, WEE1, SYNGR2, CAMK2G, RPS2, UIMC1, MSH3, LARP1, AFG3L2, TEP1, NINJ1, SCD, CDC14A, TAF1B, HSP90AB1, TAOK1, BSG, NCOR2,
IL27RA, AKAP10, PPP1CA, MGLL, DSTN, CFDP1, CACNG4, ECPAS, POLR3A, IRS2, NUP160, PEAK1, DPEP2, NAA25, SEC61A1, HSPA8, BCAT2, ARHGEF12, FKBP2, ATP6V0D1, ADRM1, TRIM37, SPTAN1, FLNB, CRY1,
ATXN2, AGR3, FBXO42, NUP210, ANKIB1, COX8A, PLXNB2, PPT1, NAP1L4, SEL1L, RABEP1, DHTKD1, ZDHHC14, FAF1, TNRC6C, TMPO, USP12, PIK3CB, USP48, PFN1, CNNM2, SMYD3, ZBTB20, ABHD2, CYSTM1,
ITGAV, YWHAZ, MYOF, RALGAPA1, SFXN2, EIF5AL1, IRF2BPL, CTNND2, AMZ1, KRTAP11-1, SETD5, GDI2, PCSK7, PDE8A, FDPS, LOC102724023, RAP1B, DNMT1, SLC25A2, PODXL, ATG5, RPS27, DHCR7, MBNL3, PHACTR2,
SPOPL, TCF25, SLC39A6, HSPA9, R3HDM2, VPS72, MTDH, SRGAP2C, CGN, ENPP1, ATXN1, IGF2R, KATNBL1, CWC27, NEDD4, IDH2, ITPKC, P4HB, STXBP5, RALY, FDFT1, SFTPA2, PPM1D, VMP1, EPS15,
LITAF, DCDC2, TRAM1, CAMK1D, TRAF5, CYB561, SPTSSB, GOLGA3, MSI2, UGDH, DNAJC1, PEMT, RPL13A, MIS18BP1, MAP2K5, TMCC1, SUCO, COX6A1, PARD6B, PPFIA1, EAPP, TOP2A, CPNE3, ESR1, SETD7,
ELAPOR1, TPM1, KPNA4, RPL11, TMEM164, BMPR1A, RPS5, UBE2H, TARBP1, DNAJB12, SLC39A9, RPS11, PSMB5, PHF20, KRABD5, EEF1A1, METTL2B, NRG3, ARID3A, CBX3, CAPZB, SAMD12, PLOD2, ZDHHC7, FOXA1,
WDR59, PCF11, COL5A1, MYH9, NR4A3, EIF4G1, SDCCAG8, OS9, PRRC2C, CDKAL1, HMGCR, MYADM, DSPP, FBXL17, PACS1, MAPKAP1, SSH1, ZSWIM6, EIF2AK4, CTSB, PTPN11, INO80, BAZ2B, BAG3, ERGIC1,
DIAPH1, TBCK, PTPRF, PDS5B, PREX1, PPM1A, GSK3B, NR3C1, BTAF1, FNBP4, LDLR, PTTG1IP, ERN1, LAMP2, CBX5, ATP8B1, HNRNPA2B1, TNRC18, TSLIG1, SZRD1, HIF1A, EMP2, TXNIP, NDUFAF6, MROH1,
ARPP19, STOM, RPL14, UBE2T, EXOC7, SLC9A8, THSD4, CLOCK, PPDPF, SDK1, RPL3, PLXNB1, PLA2G12A, EEIG1, COL12A1, GAPVD1, DCAF6, SORT1, HDLBP, CARHSP1, DDI2, ZMYM5, ARPC5, LMBR1, PLEC

Down-regulated or lower (499):
ABCA12 ACACA ACBD6 ACTG1 ADCY1 AFF4 AGAP1 AGO2 AGR2 AK1 AMMECR1 ANAPC16 ANKRD13C ANP32A ANXA4 AP2M1 APBB2 AQR ARID1A ARID4B ARPC3 ARSG ASCC3 ASPM ATP1A4
ATP2B1 ATP5MF ATRNL1 AVL9 BAG6 BCAP29 BCAS1 BCAS3 BCL2 BCL2L1 BIRC6 BMP7 BPTF BRD4 BST2 BTBD7 BTBD9 CAMKMT CAMLG CAMSAP2 CARMIL1 CASK CCDC7 CCDC85B CCDC88C
CCND1 CCNI CCSER1 CCT2 CD2AP CD44 CD81 CD99L2 CDC37 CDC42BPA CDC42SE2 CENATAC CENPF CENPP CHCHD3 CHD4 CHD6 CHD7 CHLSN CHRNA5 CHURC1 CKAP5 CLASP1 CLDN7 CLSPN
CNKSR3 COL4A5 COMMD10 COP1 CPSF3 CPSF7 CREBBP CRK CSE1L CTNNB1 CUL3 CUX1 DAAM1 DCAF1 DCAF10 DDX17 DENND4A DENR DESI2 DHX9 DICER1 DIP2C DLG1 DLG5 DNAJC2
DOCK1 DROSHA DSCAM DYNC1H1 DYRK1A E2F3 ECE1 EEF1A2 EEF2 EFNA5 EFR3A EHMT1 EIF2AK2 EIF2AK3 EIF3B EIF3E EIF4G2 EIF5 ELF2 ELF4 ERBB4 ERICH1 ERO1A ESRP1 ETFA
EXOC6 EXT1 FAM120A FAM168A FAU FER FGF13 FLNA FMN1 FNBP1 FNBP1L FOXO3 FOXP1 FUBP1 FZR1 G2E3 GALNTL6 GAPDH GARNL3 GATAD2A GHITM GID8 GIPC1 GLG1 GLO1
GLYR1 GNAQ GNPDA1 GNPTAB GOLGA4 GPATCH8 GPC6 GRB2 GREB1 GRTP1 GSE1 GSR H1-10 H2AJ H3-3B HAT1 HDAC2 HELZ2 HERC2 HIVEP3 HLTF HMGB2 HMGCS1 HNRNPC HNRNPLL
HS6ST3 HSDL2 HSP90AA1 HSPB1 HUWE1 IFI27 IFI6 IFITM3 IGF1R IGSF3 IMMP2L INO80D INPP4B IQCE ISG15 ITGA2 ITGB1 ITGB4 ITPRID2 IVD JARID2 KANSL1 KAT6B KAZN KDM2A
KDM4B KDM4C KDM5B KHDRBS1 KIAA0319L KIAA1671 KIF2A KLC1 KMT2D KPNA1 KRT19 KRT8 KTN1 KYNU LARGE1 LCORL LIMS1 LIN7A LONRF2 LPP LSM14A LYPD3 MAP2K1 MAP2K2 MAP3K2
MAP4 MAP4K3 MAP4K4 MAP4K5 MAPK1 MARCHF6 MARK4 MAU2 MBTPS1 MCM4 MCU MDM4 MECOM MECP2 MED12L MED13 METTL2A MGMT MGP MICAL3 MKI67 MLLT10 MLLT3 MPP7 MRPL13
MRTFA MTA3 MXD4 MYCBP2 MYL6 MYO10 MYO1B MYO5A MYO6 MYO9A MYO9B NCKAP5 NCOA2 NCOA3 NDFIP1 NDUFS5 NEBL NECAB1 NFAT5 NFIB NGLY1 NHERF1 NHS NIPAL2 NPAS3
NPNT NR2C2 NR2F2 NRIP1 NRP1 NSMCE1 NT5C2 NUMB NVL OGA OLA1 ORMDL2 PAPSS2 PARD3 PARP14 PBX1 PBX3 PCED1B PDE7A PDXK PEBP1 PGCKA1 PHB1 PHF14 PIBF1
PIK3CA PITPNB PITPNC1 PKM PKP4 PLCB1 PLEKHA6 PLXNA4 PMEPA1 PNKD POLR3C POM121C POTEF PPM1G PPP1R10 PPP3CA PRCC PRDX5 PRKAR1B PRKD2 PRLR PRR11 PRRC2B PSMB4 PSMB7
PSMC5 PSMD6 PTEN PTP4A2 PTPN18 PTPRA PTPRJ PTPRK PTRH2 RAB22A RAB3GAP1 RAB6A RAB7A RAI1 RASA2 RBBP6 RBMS1 RBMX RBPMS REV3L RHOBTB3 RICTOR RIGI RNF130 RNF216
RORA RPL12 RPL19 RPL23A RPL27A RPL28 RPL30 RPL35 RPL36 RPL37 RPL37A RPL38 RPL4 RPL5 RPL6 RPLP0 RPRD2 RPS6KA2 RPS8 RPTOR RRP1B RRP36 RSF1 RTF2 S100A10
S100A11 SAE1 SCAMP2 SCD5 SEC11A SEMA3C SEMA4B SEPTIN6 SEPTIN7 SERP1 SERPINA2 SETX SF3B2 SFI1 SH3BGRL SIK3 SIPA1L1 SKIL SKP1 SLC25A16 SLC25A26 SLC35B1 SLC38A1 SLC4A7 SLC7A2
SMARCA4 SMC3 SMCHD1 SMIM44 SMURF1 SND1 SOD2 SOS1 SOS2 SPG11 SPG7 SPIDR SPIRE1 SPPL2A SPPL3 SPTLC2 SQLE SRGAP1 SRP72 SRPK2 ST8SIA6 STAT1 STK24 STK39 STRBP
STXBP4 SUCLG2 SUPT16H SVIL SYNE2 SYNJ2BP SYT1 SYTL2 TAF1 TAF2 TAF3 TANK TASOR2 TBCD TBL1X TBX2 TEX10 TFDP2 TIAM2 TLK2 TMEM245 TMEM51 TMEM63A TMF1 TMTC2
TOMM20 TOP1 TPD52L2 TPI1 TPT1 TRIM24 TRIP11 TRIP12 TRPM4 TRPS1 TSC22D1 TUBA1B UBA1 UBA2 UBAC2 UBB UBE2K UBE2O UBE2Z UGGT1 UNK USP14 USP15 USP24 USP34
USP36 UVRAG VAV2 VGLL4 VPS8 VWA8 WDPCP WWC2 XPO4 XPO6 XPR1 XRCC5 XXYLT1 XYLT1 YAP1 YLPM1 YTHDC1 ZC3H14 ZFAND6 ZIC1 ZMYM2 ZMYND8 ZNF638 ZZZ3
